Cell-essential genes in EW-16
Homo sapiens, BioGRID ORCS

Genes with a Scaled Bayesian Factor (BF) greater than 0 were identified as fitness genes (hits) for this cell line in this CRISPR screen. The modified BAGEL analysis computed gene-level BFs by the sgRNAs by averaging them instead of summing them. A 5% FDR threshold was used.

Cells: EW-16 (Ewing's Sarcoma Cell Line)
Setup: Timecourse, 14 Days
Phenotype: cell proliferation
Library: Human CRISPR Library v.1.1 (CRISPRn, knockout, Cas9)
Format: Pool, negative selection
Genes scored: 17995
Analysis: BAGEL
Hit criterion: Score.1 (Bayes Factor) > 0.0
Study: Behan FM (2019), PMID 30971826

Hits (1688):
TBC1D3F, RPP21, TIMM9, ARL2, UXT, PAK1IP1, EIF3B, RPL30, MDN1, IARS1, PRELID1, PCID2, RBM14, H2BC3, COPS2, SNRNP200, RPL6, SF3A3, CCND1, RPS16, RANGAP1, WDR75, NIFK, SF1, UTP4,
UBTF, DDX56, DAD1, DTYMK, ORC6, HINFP, RTF2, TXNL4B, PCNA, SF3B2, RPL23, SNRPF, IMP3, LSM2, RPL24, RPA2, MARS1, CDC16, AARS1, RPL11, TRMT5, MAT2A, RFC5, GAPDH, SPC24,
DDX49, LTO1, WDR33, UBE2M, POLR3K, SRSF7, ARMC7, NAA50, PHB2, CARS1, DYNC1I2, MED11, GPS1, POLR2C, EEF2, EWSR1, SNRPD1, MED31, DDX47, NAT10, SRSF2, THOC2, RPL32, FAU, TANGO6,
GPX4, SEC61A1, POLR2D, GPN2, CDT1, VPS25, TUBG1, RPL31, SRP19, YRDC, SEC13, COPB2, DKC1, CCT3, NUP88, UFD1, VPS28, PUF60, DBR1, RPA3, RPS7, HMGCS1, GINS1, CLP1, VARS1,
LAS1L, LYRM4, DYNLRB1, YARS1, UBL5, UBE2I, U2AF1, TOP2A, SS18L2, SRSF3, SRP54, SNRPG, SNRPE, SNRPD3, SNRPA1, SF3B5, SF3B3, SF3B6, SARS1, SACM1L, RUVBL2, RSL24D1, RRM1, RPS8, RPS3,
RPS29, RPS28, RPS20, RPS15A, RPS15, RPS12, RPL5, RPL37A, RPL34, RPL17, RPL15, RPL13, RGPD6, RCC1, RAN, RAD51, PSMB6, PSMB3, PSMA7, PSMA6, PRPF38A, PPWD1, POLR3B, POLR2F, POLR2B,
POLR2A, PMPCB, PHB1, PAFAH1B1, NUP93, NUBP1, NPIPA5, NIP7, SNU13, NEDD8, MAD2L1, LSM3, KIF23, KIF11, ISCU, HSPA9, H2BC7, GINS2, FARSB, FAM86B1, EEF1A1, DTL, DNM2, DHDDS, CSE1L,
CPSF3, CDC27, BIRC5, BCL2L2-PABPN1, AURKB, ATP6V0D1, ATP6V0C, ANAPC1, ALG1L1P, ALG1, ACTL6A, IGBP1, RRN3, GTF3C1, WDR77, ERH, ANAPC10, PPP4C, NCBP2, RPS23, CIAO2B, COPB1, PRMT1, ACTR10, RAE1,
POLR3A, DARS1, LONP1, POP5, NUTF2, TRAPPC1, HEATR1, GTPBP4, RPAP1, MED14, KAT8, RPL18A, RPS14, PSMD11, NSF, EIF3F, RPS19, GINS4, RPL27A, TONSL, MED6, NUP85, ALG11, ABCE1, LSM5,
GMPPB, ATP6V1C1, POLD1, PMF1, EIF6, ABCB7, RPS21, PLK1, ERCC3, CHMP2A, LUC7L3, ESPL1, MFAP1, NOP16, SOD2, RPL3, CDC23, NARS1, RPL38, CDK1, RBMX, PCYT1A, ATP6V1A, PSMD6, PRIM1,
GPKOW, TUBGCP4, POLR1F, PSMA2, CHEK1, RPSA, ZPR1, UBA52, BRF2, SMU1, OGT, RPS27A, UPF2, MED4, RPL19, DMAP1, RPLP0, COPS5, DNAJA3, PSMA3, NCBP1, PRAMEF6, POLD2, VIRMA, TOP3A,
SLU7, INTS9, RRP9, RBBP6, GGPS1, MAK16, SNRNP27, RPL26, ACTR1A, NPLOC4, USP39, NOB1, CRNKL1, GTF3A, TOPBP1, ECD, MYC, SNRPD2, GUK1, RPS11, CTDP1, HNRNPL, NOP56, CCNA2, SF3B4,
NOP58, RPS18, PCBP1, CCNK, QARS1, TBCB, PRPF8, GTF2E1, VCP, RPL8, ARIH1, CIAO3, PPIL2, PSMG4, SNW1, ZNHIT2, XAB2, MCM2, NAPA, ALDOA, SNRNP25, POLR2K, LRR1, RAC1, WDHD1,
TUBGCP3, SUPT5H, MED20, DDX54, ELL, PRPF19, ELAC2, COPS8, RPF2, NUP133, KARS1, IPO13, SUPT16H, SRBD1, PSMA5, METTL16, KIN, INTS11, RRS1, RSL1D1, DHX37, ATP6V1H, LCE1E, NUF2, PRMT5,
PSMD2, RPL7A, EIF3D, DIMT1, RPS5, WDR43, USP17L5, ERVW-1, XRCC6, EIF4A3, NKAP, UTP6, PRPF38B, POLA2, PSMC2, KRTAP5-10, MCM6, EIF3A, EIF2S3, POLR2E, SART3, SSU72, TUBGCP6, MTREX, ANKLE2,
CDC20, SBDS, TRAPPC8, GTF2B, PGAM1, TERF1, DHX15, POLR2G, RFC4, UPF1, EXOSC4, EIF3I, RINT1, SNF8, ACTR2, PCBP2, GEMIN5, LSM7, KRR1, CHAF1B, GLRX3, NPAT, ANAPC4, COPZ1, VMA22,
RBX1, HAUS5, RPL36A, DDX18, WDR18, CENPK, RPL36, BUB3, MED28, CDK7, RPLP1, TTC27, TTC1, PMPCA, SPDL1, DDB1, CCT8, NEDD1, PPP1R8, MED30, POLR2H, PAM16, PPP1R10, RIOK2, EIF2B5,
TBCD, ELOB, MPHOSPH10, SUPT6H, PSMB5, TUBGCP2, PDCD7, PSMC6, PSMD12, EXOSC6, THOC7, NSA2, SOD1, CTCF, SLC7A6OS, TICRR, EIF4A1, CENPM, RACGAP1, DONSON, GNL3, CDC6, HAUS4, LARS1, EXOC3,
HNRNPK, U2AF2, LSM4, H2AC14, CPSF2, MCM5, YBX1, PWP2, TOMM22, MED21, SMC3, SMC4, EXOSC7, CENPW, SYMPK, EIF2B4, USPL1, LETM1, PSMA4, RTEL1, RBBP5, FDX2, RPL10A, RHEB, ARFRP1,
SSRP1, CDK9, RFC2, TAF1, TCP1, COPA, CIAPIN1, SMC5, FERMT2, GPN1, TP53RK, ZBTB35, TARS1, EFTUD2, RPL21, NSMCE1, NCAPG, SPC25, UTP25, CIAO1, THG1L, NDOR1, SKIC8, PSMC4, HAUS6,
USP5, ARGLU1, RPL23A, ICE1, RPP38, NCAPD2, PPAN, NELFCD, SIN3A, KNL1, CHMP6, CINP, PKM, THAP1, PLK4, DUT, HSPA8, COPG1, ATP6V1B2, PSMB4, DNAJC9, HCFC1, NOL6, EPRS1, NSL1,
RABGGTB, POLR3C, SMC6, EIF2B2, ATR, PLGLB2, AP2M1, PSMD3, FCF1, IMP4, RBM17, GSPT1, DDOST, EIF3CL, CEP192, HDAC3, TIMM10, AAMP, SRSF1, TRNT1, TIMM22, ABT1, GINS3, PCF11, SEM1,
CDC123, EIF4E, ITGB1, MCM3AP, FBXW11, POLR3E, PPP1R12A, VRK1, CCT7, SMARCB1, NUDT21, KANSL2, RPL13A, DDX20, LSM11, CKAP5, MAD2L2, DHX8, SRCAP, NUS1, POLR3F, AP2S1, RFC3, PNO1, MEPCE,
SDE2, PMF1-BGLAP, SPRTN, UBE2S, CDIN1, DDX59, SRRT, BUD31, SPCS2, NVL, CCT2, PPIL4, PHAX, ZCCHC9, RPL27, SYF2, CDC7, TRMT112, RRM2, SAE1, WDR82, BOP1, TOP1, BCAS2, FARSA,
BUD23, TPRKB, CRCP, RPL7L1, OSGEP, POLR2I, CDC26, NRF1, NAA38, WARS1, RPS4X, EIF2S1, SETD1A, ALG2, UROD, RPS24, H2BC9, RPL7, KPNB1, THOC5, TPR, UTP15, PSMD13, GOLGA6A, RNMT,
NOL10, RPL18, YJU2, KIF18A, CSTF3, DNMT1, DCLRE1B, PSMA1, RPA1, DHX38, GTF3C2, TTI1, PSMD4, INTS4, RTCB, TUT1, DDX10, SPOUT1, ABCF1, NUBP2, DYNC1H1, COPE, RAMAC, RPL28, PSMD14,
MFN2, SCFD1, EXOSC2, MCM4, FECH, ZBTB11, BRF1, EIF2B3, SUGP1, DCTN2, TXNL4A, RUVBL1, RPS9, PPP1CB, CENPN, LSM6, SNAPC4, DHFR, ETF1, PSMB7, RAD17, RNGTT, POLR1C, CLNS1A, RACK1,
NAA15, RNF113A, POLE, VMP1, FURIN, ESCO2, RPL14, CTR9, PDRG1, TPT1, HSPD1, PGGT1B, POLR2L, HNRNPH1, ELP4, SEC61G, ELP3, TFIP11, CDC5L, SNAPC5, SPCS3, ANAPC5, CSTF1, XRCC5, PSMB2,
CDC73, ATP6AP2, CPSF1, MTOR, ATP6V1E1, PRC1, LTV1, MASTL, SMG6, PLRG1, TIMELESS, HAUS3, TRAPPC11, PSMD7, PRPF4, RPL4, GTF3C5, SYS1, ATP5MG, HJURP, ISY1, NOM1, RPS13, EFL1, PSMC3,
NUDC, AHCTF1, TTK, GRB2, TSR2, HAUS7, TRAPPC2, ARPC4, CSNK1A1, WDR12, DHX9, RRP12, MMS19, POLA1, SF3A2, CDK11A, BAP1, PES1, MMS22L, NHP2, ALYREF, RPL35A, ISG20L2, UBA2, RRP1,
CDC45, RPLP2, IGF1R, BRIX1, CHCHD4, INTS8, PRPF18, SAP30BP, EXOSC9, CCT6A, TARDBP, NUP62, CDC42, ATRIP, BLTP2, SNAPC2, TAF1B, SAP18, DHX36, VPS53, BYSL, EIF1, MAGOH, EXOSC3, VCY,
NUP155, TUBB, NCAPG2, CTNNBL1, TELO2, YAE1, UBA3, URI1, COPS4, GRPEL1, H2BC4, GEMIN7, DCTN6, TRAIP, THOC3, KPNA4, NUP205, CUL3, H2BC13, NMD3, SMG5, PABPN1, ZNF407, SNAPC1, COXFA4,
SRSF10, RPL22, RAD51C, RMP64, MT1E, NRDE2, SMG1, PSMG3, CDC37, NOC2L, ATP6AP1, NOL9, XRN2, GRWD1, PFDN2, RHOQ, GTF3C4, U2SURP, WDR3, DHX16, URB1, BET1, EXOSC8, NSMCE3, RPS10,
UBA1, SRSF11, UTP20, INTS7, EIF3C, POLR1B, NOP9, SGO1, CCNH, RRP7A, RBBP8, GABPA, TRAPPC5, SENP6, SNAPC3, LIMS4, NAPG, KDM2A, GTF2H2C, RPL37, FIP1L1, TMA7, TUBGCP5, TUBA1B, VPS13D,
CENATAC, DDX41, SNRNP70, POTEJ, INTS1, PTPN11, PPIAL4G, ELOC, NUFIP1, SMARCE1, INCENP, DNAJC17, TOMM40, MED22, IPO11, AQR, ATP6V1D, WEE1, SLC35B1, SKA1, ATP6V1G1, NAE1, PFDN6, E4F1, UTP18,
RAD1, PPP1R11, NRBP1, FBL, MCM3, H2BC12, POMP, EIF2S2, RBM25, ELP2, EIF5, DR1, DHFR2, SFPQ, KRTAP5-11, VMA12, PABPC1, NFYB, WDR70, CSNK2B, GARS1, HNRNPC, POLD3, SHQ1, HMGA1,
CTU1, CDCA5, ERCC2, CFAP298, THOC1, RPF1, EMC7, CHAF1A, BCLAF1, WTAP, SRRM1, WDR36, CTAGE9, POP4, RBM19, YKT6, NGDN, RFT1, CHERP, NLE1, YEATS4, PPP2R1A, PSMB1, INTS2, EIF4G1,
TRAPPC3, EIF3E, NOC4L, WDR7, LCE1F, DNTTIP2, MBTPS2, RPS6, GTF2A2, ARCN1, SDHC, LSM10, GMPS, DSN1, ATP6V0B, GEMIN6, DSCR4, NCAPH2, NCAPD3, CHTF8, HSCB, NOP14, TUBA1C, H2BC15, PSMD1,
INO80B, EIF5A, RNF103-CHMP3, CENPC, IPO9, GTF2E2, PNN, NHLRC2, ILF3, KRTAP5-6, NSMCE4A, FLI1, HSPE1, TNPO3, BRAP, TAF10, RPTOR, RNF20, MTBP, CLTC, DHX33, SF3A1, RPP14, SRP9, SNRNP40,
H2AC17, RBMXL1, RPAP2, UBB, ACTR6, ATXN10, RARS1, ORC5, SFSWAP, TAF2, IPO7, MRPL34, CENPA, BANP, RPL12, CCDC86, TMA16, COX17, GGTLC2, ARF4, GOSR2, UBE2D3, DDX27, CDAN1, DCTN3,
SNRPC, DPH3, TTC4, KCMF1, CCDC59, RNPC3, BMS1, MVK, YAP1, NOL8, IFITM3, DDX51, AURKA, VPS36, TAF7, RPAP3, GTF2H4, PRAMEF5, SSB, PREB, CLASRP, TSG101, CDIPT, HTATSF1, EMC3,
FBXO5, EIF1AX, GTF2F2, TXN, ATP2A2, CACTIN, NAA20, GTF2A1, MED27, LSG1, CCT5, MED17, ESS2, SDAD1, NAA10, SMC1A, SRPRA, MZT1, RIOK1, YTHDC1, ELP1, GEMIN8, DDA1, RPN2, MCRS1,
SNRNP35, WDR5, G6PD, BUD13, PISD, LAGE3, DDX24, MAX, BCCIP, RPE, HYOU1, DDX52, VPS54, IARS2, ZC3H18, TRRAP, PIK3R4, PDCD11, SLC9B1, FSAF1, NFYC, ZNF335, DCTN5, ALG14, GTF2F1,
HAUS2, SLC39A7, ATP5F1D, POP1, SLC7A1, TAF8, SUPV3L1, ACTR3, PHF5A, SRSF6, NOP10, POTEM, CAPZB, EIF3G, RPS2, TIPIN, TSEN34, MRPL57, PAXBP1, WBP1, MCM7, DNAAF10, C19orf53, DUXA, XRN1,
EGR2, NUP214, LIN52, DPAGT1, SNRPB, SRPRB, RNPS1, GTF2H2, NUP54, NUP160, STRADB, ZNG1C, EIF4G2, FXN, PTPMT1, CENPI, CTU2, RRP15, NMT1, OLA1, EEF1B2, FANCI, BANF1, NOL12, RPL35,
ZC3H13, SRP14, RBM42, UTP11, PQBP1, DNAJC19, 729574, EXOC5, RPP30, EXOSC5, SMNDC1, DDX5, NDC80, UBAP1, TBL3, MED18, AFG3L2, FOXM1, UBE2T, CMC1, SLX4, PRPF6, KRTAP21-1, POP7, ELP5,
LCE1A, PDPK1, CENPE, AFG2A, INTS6, PTTG1, STX18, TXNRD1, PKMYT1, REV3L, SMS, SRP68, POLE2, PELP1, DDX19A, KRTAP9-4, MBTPS1, TAF1C, CIAO2A, MIS12, USP36, KRTAP5-1, SOCS3, PPP1R7, RNF40,
METAP1, RMP24, NDUFB9, ZBTB17, NFS1, RBM39, MYBBP1A, CIRSR, TBCA, AATF, NACA, NSMCE2, WBP11, CENPL, PPP4R2, TINF2, MRPL17, ATP6V1F, NOL7, CRIPTO, PYROXD1, NXF2, URB2, GBF1, MED10,
HSP90B1, RRP36, ADSL, YJU2B, HYPK, TPI1, VPS72, TSR1, GNL2, POLR1D, SRFBP1, ITGAV, CWC22, CFAP20, ZNG1A, ALG13, TBCE, CPSF6, ZEB2, TIMM44, GTF3C3, TRIM8, CRCT1, XRCC2, RBM22,
NELFB, ZNF830, UBE2NL, INTS12, SMC2, DDX46, GPHRA, H2AJ, FAM32A, SBNO1, NUP35, SON, ZC3H3, AK6, H2BC11, GTF2IRD2B, VPS26A, USP8, ZC3H8, BUB1B, NUMA1, AMD1, CCT4, EIF4B, HNRNPU,
TTI2, PPP1R14B, TSEN2, GABPB1, DOHH, CCDC158, RBM48, AIFM1, PRAC1, H2AC6, MICOS10, UTP14A, FAM25A, ORC1, RPN1, NOLC1, GFPT1, GGTLC1, SDHD, PSMC1, THAP5, MIS18BP1, TBL1XR1, NDUFB3, UBE2V1,
PPP1CA, KAT5, GPN3, NDUFAB1, CHMP3, SEH1L, OGDH, SAMM50, LENG8, NOP2, HARS1, ASH2L, DYNLL1, NELFA, WDR25, LDHA, NR2C2AP, TAF1A, PIGY, VTI1B, ZNF730, SRRM2, KANSL3, ATMIN, EEF1G,
NELFE, HBS1L, MRPL45, H2BC6, PRPF40A, TFRC, NUCLEOLIN, FNTA, AFG2B, LGALS9, GNB1L, ARPC2, RIC1, TBC1D28, CMPK1, TOMM20, SLC25A28, PGAM4, MED9, CBLL1, SLBP, TRIM49D1, IK, XAGE3, PDS5A,
MRPL10, IFNL2, IDI1, EIF5AL1, WDR44, FKBP1A, TTF2, PYURF, ORC4, ESF1, TUBG2, RTF1, KRTAP4-11, SLC25A38, H2AC7, SSX4, CDCA8, STARD7, BNIP1, PRPF31, HYDIN, ZNF285, MOCS3, TSEN54, PAPOLA,
MRGBP, CNOT7, MCM10, RPP40, KRTAP4-7, DDX6, SKA2, LCE2C, OSBP, CRKL, YY1, FAM133B, GTF2H1, ENY2, SRF, NOPCHAP1, PRELID3B, KRTAP12-4, RNF168, RNF4, NUP107, SSX2, CCDC174, TRAPPC13, TKT,
SKP1, XRCC3, SPDYE1, SUDS3, EIF3M, POTEI, HMGCLL1, POLR3D, PRP4K, TRMT6, RPL36AL, MVD, ETV6, CSNK2A1, STAG2, LCE5A, ATP5PB, MED7, RPL26L1, TAF13, ZNF431, STN1, NOC3L, SKA3, WAC,
MRPL16, LAMB4, AKAP17A, HMGCR, RASA4, GPR61, CCAR1, DCP2, LIN9, H2AC12, COG1, ADGRG4, HMGN4, TLK2, UBE2L3, ANAPC2, PRB1, PERP, ANKRD36, H3-4, RPAIN, ANAPC11, SSX3, NFYA, NIPBL,
CCNL1, MRPL36, HNRNPCL1, HNRNPA1, AKR1B15, SPRR1B, INO80, KANSL1, BAK1, PA2G4, BRCA2, BUB1, MTERF3, POC1B-GALNT4, SSX5, MLST8, EXOC8, TRMT10C, ZNF468, KRTAP4-2, TMED10, CDK4, FANCM, PRR13, CHMP4B,
KRTAP4-8, PFN1, INTS5, PIGC, TCERG1, ATP5F1C, EEF2KMT, TMEM183A, MEIS3, GOLGA8M, GJA1, AMBRA1, EIF4H, POU5F1, PELO, CEBPZ, BARD1, PDCL, RWDD4, FNTB, LPCAT3, GTF2H3, DDX11, HUS1, CENPO,
SUPT4H1, BLM, SVBP, ACTG1, CALML6, KRTAP5-8, DAP, DDX23, H2BC8, CTC1, SEC16A, MIX23, BRD4, KLF6, TGS1, RABL2A, MAGEB6, NFE2L3, SEC62, DPPA3, PTTG2, AJM1, DRD5, DDX55, NUDCD3,
NDUFA1, SEC61B, COG3, SRP72, USP10, TMEM236, RBM10, LRRC37A3, FAM86C1P, METTL3, VCX2, GNAQ, H2AZ1, RBM8A, POLR1A, NOTCH2NLA, CLSPN, ZMAT5, CXCL2, PTMS, EIF1AY, UBE4B, PPRC1, H2AC16, ZNHIT1,
ATP5MGL, TRMT11, EBNA1BP2, FAM168A, SLC25A5, NDUFA9, GCSH, VPS37A, COX20, ZNF207, OTUD5, H4C11, SASS6, RBMX2, RAD51D, COG8, NBAS, CNTN1, CAND1, CHCHD3, GRPEL2, RNASEK, SFTA2, TIPRL, SMG7,
LIMS3, UQCRC1, TBCC, PNKP, MNAT1, INTS3, CUL1, ARL11, FNBP4, MRPS5, ZNF559, DIDO1, VPS18, ZFR, FAAP24, LGSN, NT5DC1, EIF5B, NDUFAF2, YWHAZ, GNL3L, ZNF443, MRPS14, HAUS1, ILK,
RAP1B, SUGT1, VPS51, VMA21, RFPL4AL1, CFDP1, ADAR, DEFB103B, PRB4, TEX10, ATAD5, C2orf76, HNRNPM, HMGB3, RPL10, FABP5, PDCL2, ASCC3, CWC25, ATP23, FIBCD1, CPSF4, SHLD2, ANLN, DCTN1,
WDR55, STT3A, MED8, KRT8, MTIF2, AK2, MRTO4, TEX46, EIF3J, SMARCA4, ZNF286B, FFAR4, ERCC1, C5orf15, SCGB1C1, FAM91A1, POM121C, HIKESHI, RILP, DSCC1, ZNF236, PNPT1, PI4KB, UBE2C, RPS19BP1,
MRPS18A, CACYBP, RPS6KA6, GLE1, MT1A, PSMD8, ARHGAP21, POLR1H, ATF4, ORC2, PPP1R2, NDUFC2-KCTD14, FCGR1BP, OSTC, POTEG, NAA25, CCDC69, SCARF1, SLF2, API5, MYL12A, CNTNAP3B, RAB1A, GOT2, OCM2,
ADH5, RTTN, OLFML1, PCDH10, SLC25A51, BACC1, TIPARP, CELSR2, KRTAP4-9, TEAD4, HEPN1, PRDX2, KRTAP19-6, SPRR2G, CD3D, HPCAL1, CRIPT, ARPP19, RCC2, AIRIM, TFAM, ZNF141, PRDX3, DGCR6, C12orf75,
MIS18A, SHLD1, PIK3C3, H4C9, NOP53, CTAG1B, OPA1, MPRIP, ARMC10, FAM204A, SCD, GATB, DNAJB11
